# CPC020 PC3 24H-BRD-K77877933-10.0

Organism: Homo sapiens
Source: Enrichr library LINCS L1000 Chem Pert
Set type: genes differentially expressed after treatment with a drug or compound
Resource: https://clue.io/

Up-regulated or higher (159):
ACAP1, ADAM11, ADCY2, ADCYAP1, ADH5, AKAP8L, AKAP9, ALDOB, ANGPTL2, ANKRD36BP2, ANP32A, AP2S1, APEH, APOE, AQP1, ARG2, ARHGAP33, ARHGAP35, ARHGEF3, ARID1A, ARID5B, ARRB2, ART1, ASIC2, ASRGL1,
ATP11A, ATP1A1, ATP2B1, AURKA, BEX4, BSPRY, C11orf71, C5, CACNG4, CACNG5, CALM3, CASP10, CBLL1, CCDC59, CCL25, CCND1, CCR9, CD44, CDH3, CDHR1, CDKN1C, CDKN2A, CEACAM7, CEP72, CFH,
CHI3L1, CHKB, CHRNA9, CIB2, CLDN7, CNTN1, COL11A2, COL8A2, COPZ2, CORO1A, COX16, CRCP, CROCC, CRY2, CTBP2, DCAF10, DICER1, DMP1, DNAH9, DOCK9, DPM2, DTL, EHD1, EMC7, EML3,
EN1, ERLIN1, ESR1, FAIM, FAM163A, FMO2, FNBP1, FOXC2, FOXJ2, FZD3, GABRB3, GOSR1, GPR107, GPR135, GPR31, GRID2, GYS1, HEG1, HEMK1, HGF, HLF, HNF4G, HOMER2, HSD17B11, HSP90B1,
HSPA1A, HSPH1, IGHM, JPT2, JUN, KIF5C, KLHL21, LAP3, LMO4, LOXL3, MAIP1, MAP3K7, MELK, MNAT1, MPC2, NOP14-AS1, NOS3, NOSIP, NPEPL1, NREP, PAX8, PHGDH, PHKB, PKLR, PLXNA1,
PODXL, PPCDC, PRCP, PTK2B, PTPRF, RAD51C, RAP1GAP, RAP2A, RBM15B, REEP4, REG1CP, RFC2, RFX1, RITA1, RPL18, SLC27A3, SMC1A, SMNDC1, SNCA, SNX6, SOX11, SPATA6, SPINK2, STIMATE, TAF4,
TMEM97, TRAPPC3, UBE2C, UBE3B, UBQLN2, UTP25, VWA7, WDR26, ZNF586

Down-regulated or lower (66):
BBS10, GZMK, NTRK2, ITGB4, DRP2, ACAA2, STAT5B, COPZ1, NRXN2, LSR, DDX27, ALDOA, CLEC1B, P2RY14, LPCAT4, ALG12, ITCH, PTK2, KCND3, ATP6V1C1, ITGA2B, ACTA1, IDH3A, MTCL1, GP2,
CTSE, YRDC, AHCYL2, PAFAH1B3, PRR14, FGFR3, KRIT1, LHCGR, DTX2, EPS15, ADAM17, NRF1, AKTIP, INPP5B, MAPKAPK2, DNAH3, ABCC6, FXYD6, COLGALT2, KDSR, EPOR, IDH1, BCKDHB, IL1R1, BDH2,
ALDH9A1, CDC16, DDR1, LINC01565, ID4, KLHL20, COPB2, PHKA1, FOXG1, AKR1A1, CAPNS1, ADA, PPP1R15A, GPLD1, P2RY2, IFFO1
